CPC019 PC3 24H-vorinostat-10.0
Homo sapiens, Enrichr library LINCS L1000 Chem Pert

Set type: genes differentially expressed after treatment with a drug or compound
Resource: https://clue.io/

Up-regulated or higher (73):
ADIPOR1, AHCYL2, APIP, APMAP, APOE, ARID1A, ARSD, ATXN1, BBIP1, BCL7C, BEST2, CA5BP1, CCDC144A, CCND2, CDK10, CDKN2A, CEP57, CHRDL1, CTSB, DR1, DSG2, DST, DSTNP2, ECEL1, EDA,
EDDM3B, EDEM2, EI24, EPB41L1, ETV2, FAM234B, GADD45A, GOLGA1, GRK6, HLA-DRA, IFT22, LHFPL6, MAP2K2, MEIS3P1, MIS18A, MT1G, MTMR7, MYDGF, NARS1, NBR1, NCR3, NEU2, NFIB, NFKB2, NOTCH1,
NPAS1, NPAS2, NPR2, NRSN2, PIP4K2A, PMEPA1, POU5F1P4, PPP2R5D, PPP6R1, PROS1, PTBP2, RAB3GAP2, RASA1, RC3H2, RTN3, SLC17A7, SLC2A6, SLC5A6, SMC1A, TAF7L, TCP11L1, TMEM230, ZNF586

Down-regulated or lower (75):
- AASDHPPT (aminoadipate-semialdehyde dehydrogenase-phosphopantetheinyl transferase)
- ACTB (actin beta)
- ADGRE3 (adhesion G protein-coupled receptor E3)
- AKT1 (AKT serine/threonine kinase 1)
- AKT3 (AKT serine/threonine kinase 3)
- ALMS1 (ALMS1 centrosome and basal body associated protein)
- AMACR (alpha-methylacyl-CoA racemase)
- AP1M2 (adaptor related protein complex 1 subunit mu 2)
- ARID5A (AT-rich interaction domain 5A)
- ATP6V1D (ATPase H+ transporting V1 subunit D)
- AURKA (aurora kinase A)
- BBIP1 (BBSome interacting protein 1)
- BCL2L1 (BCL2 like 1)
- BHLHE40 (basic helix-loop-helix family member e40)
- BIN1 (bridging integrator 1)
- BLK (BLK proto-oncogene, Src family tyrosine kinase)
- BMP1 (bone morphogenetic protein 1)
- C2CD2 (C2 calcium dependent domain containing 2)
- CACNG2 (calcium voltage-gated channel auxiliary subunit gamma 2)
- CADM4 (cell adhesion molecule 4)
- CCHCR1 (coiled-coil alpha-helical rod protein 1)
- CCL5 (C-C motif chemokine ligand 5)
- CD47 (CD47 molecule)
- CDV3 (CDV3 homolog)
- CENPC (centromere protein C)
- CES3 (carboxylesterase 3)
- CHD3 (chromodomain helicase DNA binding protein 3)
- CHD9 (chromodomain helicase DNA binding protein 9)
- CNOT4 (CCR4-NOT transcription complex subunit 4)
- COA1 (cytochrome c oxidase assembly factor 1)
- COMMD4 (COMM domain containing 4)
- CTAG2 (cancer/testis antigen 2)
- DAXX (death domain associated protein)
- DBP (D-box binding PAR bZIP transcription factor)
- DDOST (dolichyl-diphosphooligosaccharide--protein glycosyltransferase non-catalytic subunit)
- DEGS1 (delta 4-desaturase, sphingolipid 1)
- DOK4 (docking protein 4)
- DSCC1 (DNA replication and sister chromatid cohesion 1)
- DUSP3 (dual specificity phosphatase 3)
- EED (embryonic ectoderm development)
- EFNA4 (ephrin A4)
- EIF1 (eukaryotic translation initiation factor 1)
- ELF4 (E74 like ETS transcription factor 4)
- EML3 (EMAP like 3)
- ENTPD1 (ectonucleoside triphosphate diphosphohydrolase 1)
- EPRS1 (glutamyl-prolyl-tRNA synthetase 1)
- FBN1 (fibrillin 1)
- FCMR (Fc mu receptor)
- FOXI1 (forkhead box I1)
- FTSJ1 (FtsJ RNA 2'-O-methyltransferase 1)
- GATA3 (GATA binding protein 3)
- GTPBP4 (GTP binding protein 4)
- HLA-DMA (major histocompatibility complex, class II, DM alpha)
- IARS2 (isoleucyl-tRNA synthetase 2, mitochondrial)
- ICA1 (islet cell autoantigen 1)
- IKBKB (inhibitor of nuclear factor kappa B kinase subunit beta)
- KYAT3 (kynurenine aminotransferase 3)
- MYL9 (myosin light chain 9)
- NUDT21 (nudix hydrolase 21)
- NUP133 (nucleoporin 133)
- POLG2 (DNA polymerase gamma 2, accessory subunit)
- PRDX6 (peroxiredoxin 6)
- PRR15L (proline rich 15 like)
- RBM15B (RNA binding motif protein 15B)
- SH3BP5 (SH3 domain binding protein 5)
- SRC (SRC proto-oncogene, non-receptor tyrosine kinase)
- STAT5B (signal transducer and activator of transcription 5B)
- TIMM17B (translocase of inner mitochondrial membrane 17B)
- TMA16 (translation machinery associated 16 homolog)
- TMEM242 (transmembrane protein 242)
- TOP2A (DNA topoisomerase II alpha)
- TPM1 (tropomyosin 1)
- UBE3B (ubiquitin protein ligase E3B)
- VPS72 (vacuolar protein sorting 72 homolog)
- ZMYM2 (zinc finger MYM-type containing 2)
